LJP009 HEPG2 24H-GSK-1059615-1.11
Homo sapiens, Enrichr library LINCS L1000 Chem Pert

Set type: genes differentially expressed after treatment with a drug or compound
Resource: https://clue.io/

Up-regulated or higher (96):
HDAC6, ERBB3, SERPING1, SLC26A2, ALDH6A1, FOXO4, RAP2A, CAMKK2, PCGF2, TCF7L2, MPST, PLS3, MYH10, EEF1D, SLC2A10, CD44, ITGA3, JMJD1C, TWF2, TSC2, SRC, HSD17B11, FGFR3, AOC1, PDLIM5,
AKR1C3, AHR, PTN, CDK5RAP3, VNN1, HLA-DQA1, TARBP1, COL18A1, MUC5B, MAGED2, PDK4, BDH1, MARCKS, IGBP1, CTSB, CDC42EP3, GNS, SLC7A1, NIPSNAP1, BAG6, BNIP3L, PLXNB2, BASP1, CP, MTMR11,
TNS3, TSPAN8, LEPR, STXBP2, PDZK1IP1, SRPX, PDP1, RBKS, CCNG2, RNASE4, MARCKSL1, IMPDH2, TFPI2, FCGBP, PTPRZ1, APOM, TXNIP, PKP4, RPL36, ABCC3, SRRM2, FCGRT, NR1D2, PROS1, MXI1,
DNAJC12, IVNS1ABP, ALDOB, TM4SF4, ZBTB38, EHBP1, ARID4B, CUTA, ZEB2, TSPAN13, PLPP2, MET, PYGL, LOX, DDAH2, NRIP1, WIPI1, ANG, NAV2, FOXN3, GAS1

Down-regulated or lower (65):
POLG2, COL9A3, NKX3-1, ODC1, ATF5, UQCRFS1, SPP1, EGLN3, CSTA, SDF2L1, SELENOT, HSPB8, GDE1, LIPG, CALM1, CORO1A, ELANE, LYZ, LTB, ELN, MAL, CCND2, AK1, DHRS2, S100A7,
STAT1, TFRC, SC5D, TNIP1, FOSL1, PRKCH, ECM1, BAX, FABP5, IDI1, TNFAIP8, LTF, FDFT1, CYP51A1, GTF2A2, COL4A6, HIRA, PGC, DHCR7, PNO1, AGPAT5, HMGCS1, GRWD1, SCD, GATA3,
PRPF4, CXCL8, C6orf62, PGAM1, RIOX2, JCHAIN, CADM1, SRGN, HSPA5, SPR, S100A8, CFLAR, RPIA, CD24, ALOX5
